Organism: Homo sapiens
Source: Harmonizome dataset NIBR DRUG-seq U2OS MoA Box Gene Expression Profiles
Set type: drug perturbation
Association: gene-drug perturbation associations by differential expression of gene following drug perturbation
Measurement: gene expression by RNA-seq

Increased expression (5):
CRYAB, SKP1, CLPTM1L, GNAS, HDAC5

Decreased expression (4):
TAF15 COTL1 SNRPB NDUFB10

Gene set: BD-51-DB15_10uM
Dose=10uM, 2-Hydroxy-4-(2,2,3,3,3-pentafluoropropoxy)benzoic acid (Novartis, 9795862)
Link: https://pubchem.ncbi.nlm.nih.gov/compound/9795862
